Organism: Homo sapiens
Source: Harmonizome dataset Tahoe Therapeutics Tahoe 100M Perturbation Atlas
Set type: drug perturbation
Association: gene-drug perturbation associations by differential expression of gene following drug perturbation
Measurement: gene expression by RNA-seq

Increased expression (100):
CXCL8, HSPA5, MCTP1, HNRNPA2B1, SPAG9, RAB7A, HSP90AB1, CCNL1, HILPDA, CADM1, ATP13A3, KDM3A, RLF, TSC22D2, ZFAND3, PSMD14, NAMPT, NEDD4L, TFRC, GLS2, ANLN, PABPC1, CRY1, CHD1, DHX15,
HIVEP2, NUP58, DYRK1A, CUL3, TRA2A, G2E3, HSP90AA1, APP, KDM6A, NAP1L1, LCORL, PUM1, SCAF4, ARL6IP1, ARIH1, QKI, HSPH1, BNIP3, MARCHF6, NPM1, BTAF1, NFKB1, AFF4, HNRNPH1, POU2F1,
CYLD, RHEB, SOD2, NFAT5, ECT2, KPNA4, PPP2R2A, IFRD1, CNOT1, OSBPL9, HIF1A, DDX3Y, RB1CC1, EIF4A3, NCKAP1, NPTN, GAS2L3, TRA2B, OSBPL8, ASH1L, HNRNPU, USP3, CDC73, BIRC3, SLC2A3,
UBR5, HYCC1, SMG1, PPP1R15A, NUP98, MIMS1, NIPBL, COLEC11, HSPA8, KYNU, PLEKHB2, CAMTA1, PPP6R3, SNX13, MKLN1, NAA15, FXR1, ERBIN, DIAPH1, WAC, UBE2D3, PPP2CA, YTHDC1, TAF1D, PUM2

Decreased expression (100):
IGFBP3, GAPDH, COL6A3, VIM, TMSB10, FTL, NALF1, NDRG1, MT2A, TGFBI, FN1, EGFR, ASPH, PDE4D, SERPINE1, LOX, HSP90B1, P4HB, ITGA2, IGFBP5, ENO1, CALD1, TIMP3, LRRFIP1, AKAP12,
RPS19, TPM4, B2M, PLOD2, PKM, ZBTB20, RPLP1, IFIT2, NAV1, TNS3, AHNAK, COL5A1, ZC3HAV1, IMMP2L, HLA-B, TTC3, LOXL2, DST, SEMA5A, P4HA1, NLGN1, CALR, RPLP2, RPL28, GLIS3,
RPL37A, RPS27A, MAP4K4, ZNF395, S100A10, CD44, PGK1, AGAP1, EGR1, LIMS1, PTPRD, SEMA3A, RPS6, RPL23, KCNQ5, MACF1, OSMR, RPL35A, RPS13, PPFIBP1, ANXA2, BPTF, PHF14, MBD5, IFIT3,
STC1, ATXN1, FLNB, MYCBP2, DOCK5, RPS8, VEGFA, BBS9, GBE1, SMYD3, SKAP2, RPS3, GOLGB1, SEC61G, LOC112694756, HLA-A, NFE2L1, PRELID2, MYOF, RPS16, PHLDA1, CANX, RPL9, ANKIB1, SH3KBP1

Set: Ouabain (Octahydrate)_H4
Ouabain (Octahydrate) perturbation in H4 cell line (Tahoe Therapeutics)
